# Bortezomib_COLO 205

Organism: Homo sapiens
Source: Harmonizome dataset Tahoe Therapeutics Tahoe 100M Perturbation Atlas
Set type: drug perturbation
Association: gene-drug perturbation associations by differential expression of gene following drug perturbation
Measurement: gene expression by RNA-seq

Bortezomib perturbation in COLO 205 cell line (Tahoe Therapeutics)

Increased expression (100):
- HSP90AA1 (heat shock protein 90 alpha family class A member 1)
- HSPH1 (heat shock protein family H (Hsp110) member 1)
- HSPA5 (heat shock protein family A (Hsp70) member 5)
- GCLC (glutamate-cysteine ligase catalytic subunit)
- INTS6 (integrator complex subunit 6)
- ASPH (aspartate beta-hydroxylase)
- SLC7A11 (solute carrier family 7 member 11)
- DST (dystonin)
- PCDHB16 (protocadherin beta 16)
- TXNRD1 (thioredoxin reductase 1)
- ANXA1 (annexin A1)
- UBC (ubiquitin C)
- BTBD9 (BTB domain containing 9)
- FAM219A (family with sequence similarity 219 member A)
- ABCC2 (ATP binding cassette subfamily C member 2)
- PSMD1 (proteasome 26S subunit, non-ATPase 1)
- PSMD14 (proteasome 26S subunit, non-ATPase 14)
- KIF1B (kinesin family member 1B)
- HSPA8 (heat shock protein family A (Hsp70) member 8)
- CLIP1 (CAP-Gly domain containing linker protein 1)
- SNX29 (sorting nexin 29)
- DLGAP3 (DLG associated protein 3)
- PSME4 (proteasome activator subunit 4)
- UBR3 (ubiquitin protein ligase E3 component n-recognin 3)
- HSPD1 (heat shock protein family D (Hsp60) member 1)
- DNAJB1 (DnaJ heat shock protein family (Hsp40) member B1)
- SQSTM1 (sequestosome 1)
- GBE1 (1,4-alpha-glucan branching enzyme 1)
- CTNNA1 (catenin alpha 1)
- HSP90AB1 (heat shock protein 90 alpha family class B member 1)
- HSPA9 (heat shock protein family A (Hsp70) member 9)
- ECPAS (Ecm29 proteasome adaptor and scaffold)
- NPLOC4 (NPL4 homolog, ubiquitin recognition factor)
- LMO7 (LIM domain 7)
- ZSWIM6 (zinc finger SWIM-type containing 6)
- VWA8 (von Willebrand factor A domain containing 8)
- KIF21A (kinesin family member 21A)
- FAF1 (Fas associated factor 1)
- UBR4 (ubiquitin protein ligase E3 component n-recognin 4)
- HUWE1 (HECT, UBA and WWE domain containing E3 ubiquitin protein ligase 1)
- PCYT1A (phosphate cytidylyltransferase 1A, choline)
- HSPA1B (heat shock protein family A (Hsp70) member 1B)
- HKDC1 (hexokinase domain containing 1)
- IARS1 (isoleucyl-tRNA synthetase 1)
- PTGES3 (prostaglandin E synthase 3)
- VCP (valosin containing protein)
- MAP7 (microtubule associated protein 7)
- ABHD3 (abhydrolase domain containing 3, phospholipase)
- PSMB7 (proteasome 20S subunit beta 7)
- UBQLN1 (ubiquilin 1)
- LAMA4 (laminin subunit alpha 4)
- PSMD11 (proteasome 26S subunit, non-ATPase 11)
- NEDD4L (NEDD4 like E3 ubiquitin protein ligase)
- SPTAN1 (spectrin alpha, non-erythrocytic 1)
- SUPT6H (SPT6 homolog, histone chaperone and transcription elongation factor)
- DYNC1H1 (dynein cytoplasmic 1 heavy chain 1)
- RPTOR (regulatory associated protein of MTOR complex 1)
- YWHAG (tyrosine 3-monooxygenase/tryptophan 5-monooxygenase activation protein gamma)
- SLC7A1 (solute carrier family 7 member 1)
- CD44 (CD44 molecule (IN blood group))
- SLMAP (sarcolemma associated protein)
- GPATCH2L (G-patch domain containing 2 like)
- RAD23B (RAD23 nucleotide excision repair protein B)
- PHKB (phosphorylase kinase regulatory subunit beta)
- GCNT2 (glucosaminyl (N-acetyl) transferase 2 (I blood group))
- KIAA1671 (KIAA1671)
- TBC1D22A (TBC1 domain family member 22A)
- PSMD12 (proteasome 26S subunit, non-ATPase 12)
- UBL3 (ubiquitin like 3)
- DNAJA4 (DnaJ heat shock protein family (Hsp40) member A4)
- PSMD2 (proteasome 26S subunit ubiquitin receptor, non-ATPase 2)
- PPP1R15A (protein phosphatase 1 regulatory subunit 15A)
- ANXA2 (annexin A2)
- SPAG9 (sperm associated antigen 9)
- POU2F2 (POU class 2 homeobox 2)
- RPS6KC1 (ribosomal protein S6 kinase C1)
- GOLGA3 (golgin A3)
- TAS2R14 (taste 2 receptor member 14)
- MAST4 (microtubule associated serine/threonine kinase family member 4)
- CLTC (clathrin heavy chain)
- NPSR1 (neuropeptide S receptor 1)
- DGKG (diacylglycerol kinase gamma)
- RAB10 (RAB10, member RAS oncogene family)
- GLS2 (glutaminase 2)
- RNF6 (ring finger protein 6)
- NFE2L1 (NFE2 like bZIP transcription factor 1)
- SLC9A1 (solute carrier family 9 member A1)
- PTGR1 (prostaglandin reductase 1)
- PCCA (propionyl-CoA carboxylase subunit alpha)
- BAG3 (BAG cochaperone 3)
- NAA25 (N-alpha-acetyltransferase 25, NatB auxiliary subunit)
- TNKS (tankyrase)
- MED13 (mediator complex subunit 13)
- TUT7 (terminal uridylyl transferase 7)
- RFFL (ring finger and FYVE like domain containing E3 ubiquitin protein ligase)
- MACF1 (microtubule actin crosslinking factor 1)
- INO80 (INO80 complex ATPase subunit)
- ST13 (ST13 Hsp70 interacting protein)
- VPS53 (VPS53 subunit of GARP complex)
- LRRFIP1 (LRR binding FLII interacting protein 1)

Decreased expression (100):
- B2M (beta-2-microglobulin)
- GAPDH (glyceraldehyde-3-phosphate dehydrogenase)
- EPSTI1 (epithelial stromal interaction 1)
- LCN2 (lipocalin 2)
- LRCH1 (leucine rich repeats and calponin homology domain containing 1)
- C6orf132 (chromosome 6 open reading frame 132)
- IFI6 (interferon alpha inducible protein 6)
- RPS6 (ribosomal protein S6)
- HSP90B1 (heat shock protein 90 beta family member 1)
- RHOBTB3 (Rho related BTB domain containing 3)
- HLA-B (major histocompatibility complex, class I, B)
- ELF3 (E74 like ETS transcription factor 3)
- PTBP3 (polypyrimidine tract binding protein 3)
- TXNIP (thioredoxin interacting protein)
- IFI27 (interferon alpha inducible protein 27)
- ZMYND8 (zinc finger MYND-type containing 8)
- PABPC1 (poly(A) binding protein cytoplasmic 1)
- NCKAP5 (NCK associated protein 5)
- CCNL1 (cyclin L1)
- SYNE2 (spectrin repeat containing nuclear envelope protein 2)
- MEIS2 (Meis homeobox 2)
- PTMA (prothymosin alpha)
- EGR1 (early growth response 1)
- RPL35A (ribosomal protein L35a)
- RNF213 (ring finger protein 213)
- PKM (pyruvate kinase M1/2)
- PDIA3 (protein disulfide isomerase family A member 3)
- RPLP1 (ribosomal protein lateral stalk subunit P1)
- SPTBN1 (spectrin beta, non-erythrocytic 1)
- P4HB (prolyl 4-hydroxylase subunit beta)
- LOC102724023 (glutamine amidotransferase class 1 domain containing 3B)
- RPL23 (ribosomal protein L23)
- TMSB10 (thymosin beta 10)
- EIF2AK2 (eukaryotic translation initiation factor 2 alpha kinase 2)
- MACC1 (MET transcriptional regulator MACC1)
- MYO1E (myosin IE)
- ERO1A (endoplasmic reticulum oxidoreductase 1 alpha)
- TSC22D1 (TSC22 domain family member 1)
- STAT1 (signal transducer and activator of transcription 1)
- ERBIN (erbb2 interacting protein)
- PERP (p53 apoptosis effector related to PMP22)
- ARID4B (AT-rich interaction domain 4B)
- RUNX1 (RUNX family transcription factor 1)
- TRERF1 (transcriptional regulating factor 1)
- MX1 (MX dynamin like GTPase 1)
- DSTN (destrin, actin depolymerizing factor)
- MT2A (metallothionein 2A)
- STK24 (serine/threonine kinase 24)
- EIF1 (eukaryotic translation initiation factor 1)
- CHST11 (carbohydrate sulfotransferase 11)
- ZFP36L1 (ZFP36 like 1 zinc finger CCCH-type)
- CTNNB1 (catenin beta 1)
- CST3 (cystatin C)
- RPS8 (ribosomal protein S8)
- MX2 (MX dynamin like GTPase 2)
- NDRG1 (N-myc downstream regulated 1)
- PAN3 (poly(A) specific ribonuclease subunit PAN3)
- GCC2 (GRIP and coiled-coil domain containing 2)
- RNF43 (ring finger protein 43)
- IFNGR1 (interferon gamma receptor 1)
- SLC12A2 (solute carrier family 12 member 2)
- STAT3 (signal transducer and activator of transcription 3)
- RPS19 (ribosomal protein S19)
- ITGA6 (integrin subunit alpha 6)
- BPTF (bromodomain PHD finger transcription factor)
- LIMA1 (LIM domain and actin binding 1)
- RPL31 (ribosomal protein L31)
- IRF1 (interferon regulatory factor 1)
- RPS27 (ribosomal protein S27)
- DNAJC15 (DnaJ heat shock protein family (Hsp40) member C15)
- CSTB (cystatin B)
- IFITM3 (interferon induced transmembrane protein 3)
- SNTB1 (syntrophin beta 1)
- TOP2A (DNA topoisomerase II alpha)
- TNFRSF21 (TNF receptor superfamily member 21)
- KMT2E (lysine methyltransferase 2E (inactive))
- PRRC2C (proline rich coiled-coil 2C)
- LUC7L3 (LUC7 like 3 pre-mRNA splicing factor)
- AHI1 (Abelson helper integration site 1)
- GPRC5A (G protein-coupled receptor class C group 5 member A)
- N4BP2L2 (NEDD4 binding protein 2 like 2)
- RRBP1 (ribosome binding protein 1)
- TPI1 (triosephosphate isomerase 1)
- HLA-A (major histocompatibility complex, class I, A)
- PRKCA (protein kinase C alpha)
- RPLP2 (ribosomal protein lateral stalk subunit P2)
- EPS8 (EGFR pathway substrate 8, signaling adaptor)
- EGLN3 (egl-9 family hypoxia inducible factor 3)
- CD46 (CD46 molecule)
- LDHA (lactate dehydrogenase A)
- RPS3 (ribosomal protein S3)
- FOXP1 (forkhead box P1)
- FNDC3B (fibronectin type III domain containing 3B)
- RPL19 (ribosomal protein L19)
- CLDN4 (claudin 4)
- STS (steroid sulfatase)
- SLC38A1 (solute carrier family 38 member 1)
- RNF149 (ring finger protein 149)
- GNAS (GNAS complex locus)
- EZR (ezrin)
